Set: Edoxaban (tosylate monohydrate)_SW1417
Species: Homo sapiens
Database: Harmonizome dataset Tahoe Therapeutics Tahoe 100M Perturbation Atlas
Description: Edoxaban (tosylate monohydrate) perturbation in SW1417 cell line (Tahoe Therapeutics)
Set type: drug perturbation
Association: gene-drug perturbation associations by differential expression of gene following drug perturbation
Measurement: gene expression by RNA-seq

Increased expression (100):
PPP1R15A MYH9 DSPP PABPC1 PLEC HSP90AB1 SRRM2 HNRNPA2B1 SET RPL3 MGAT5 SEMA3B ANKRD11 NCKAP1 PCBP2 ELF3 TMSB4X HNRNPA1 MKRN1 KRT18 MED13L CCNL1 HNRNPU TMF1 NUMA1
LUC7L3 SPTBN1 TPM3 XPO1 RAD23B DNAJC5 ARGLU1 ARHGEF12 FLNA PNN MIER1 YWHAZ KMT2C FMR1 KTN1 EIF1 ADAM17 HUWE1 AFDN YME1L1 CALM2 CTNND1 TFG ADM PTPRJ
TNIP1 ATL2 CEP250 HDGF FXR1 TOP2B LRRFIP2 RAB6A HOXB6 HNRNPH1 HYOU1 GIGYF2 ITGB1 CTNNB1 RNF145 HNRNPA3 CPNE1 RPS3 HNRNPDL OGT HSPA8 SEPTIN9 PRRC2C RALB MLLT10
RPS2 SF3B1 RCN1 GADD45B PRPF38B TAF15 YWHAG KDM3A ESYT2 MYO18A MTMR3 XPOT CKAP5 NFE2L1 SART1 SMC1A SNX9 FAR1 SFPQ ESRP1 OPTN SYNE2 SEC23A RAB18 DYNLL2

Decreased expression (100):
GAPDH, FTL, ANXA2, FTH1, NCEH1, TMSB10, EGR1, RAB7A, HSPA5, TPT1, RPLP1, RALY, PPDPF, RPL35A, H1-0, BCL2L1, MAML2, RHEB, IER3, RPS21, LDHA, NFAT5, DCBLD2, IFRD1, SMURF2,
GNAS, STAT1, ZBTB38, HSP90AA1, IMMP2L, ZBTB20, RPS24, PLSCR1, RPL28, HM13, TAX1BP1, YWHAB, SLC38A1, ZNFX1, VCL, TNFRSF21, LOC112694756, MYO1E, CCND1, AGAP1, ABTB2, SCD, IRF2BP2, OXSR1, PATJ,
PARP14, RPL12, ARL6IP1, ZMYND8, SLC20A2, SLC12A2, SQSTM1, CPEB4, NEBL, S100A10, PTPRK, ADNP, SP100, STAU1, CST3, PCLO, KCNH8, RPS6, PMEPA1, EHBP1, ANKHD1, LOC102724023, FNDC3B, GMDS, CALU,
HMGA1, RPL31, TMEM123, PKP4, CLDN4, UBE2H, CTNNA2, FUS, POLR2A, RABGEF1, TUBB4B, RPL19, SNTB1, BRAF, ZSWIM6, NF1, TIMP2, JMJD1C, PCSK5, HMGB1, RPLP0, EPS8, COPB2, MORF4L2, CANX
